# GSE62843,GSE64370 4 V 1 FURAN MOUSE

Organism: Mus musculus
Source: Enrichr library RummaGEO DrugPerturbations 2025
Set type: genes differentially expressed after treatment with a drug or compound
Resource: https://rummageo.com/

Up-regulated or higher (379):
Aamp, Aars1, Abat, Abca1, Acadvl, Aco2, Acox2, Acsm1, Actn4, Acyp2, Adam8, ADH1C, Adh4, Afm, Agpat2, Agt, Ahctf1, Ahsa1, Akr1a1, Alad, Aldh1b1, Aldh2, Aldh7a1, Aldh8a1, Aldh9a1,
Als2, Ambp, Amfr, Ang, Anpep, Anxa6, Ap1b1, Ap2a2, Apof, Apoh, Apom, Arcn1, Arfgap2, Arhgap21, Arhgap35, Arhgef12, Arhgef28, Armcx6, Asl, Atp5f1a, Atp5f1b, Atp9a, Atxn10, Aunip, Bag6,
Bcar3, Bckdha, Birc6, Bltp2, Bptf, Brd3os, Calm1, Cpb2, Caskin2, Cbs, Ccar1, Ccdc183, Ccl2, Ccng1, Ccser2, Cct5, Cdca7l, Cep350, Cers2, Cfb, Chd4, Chmp2a, Clec16a, Clptm1, Clpx,
Cltc, Clu, Cluh, Cndp2, Cnot1, Commd3, Copb2, Cops5, Coq8a, Cox5b, Cox6b1, Cp, Cpsf1, Cpsf2, Crebbp, Crkl, Ctsb, Cttn, Cul2, Cyc1, Dbi, Dcaf11, Ddb1, Ddx1, Dhx9,
Dap3, Dmgdh, Dus1l, Dync1h1, Ece1, Eef1a1, EIF2S3, Eif3b, Eif3l, Eif4g1, Eif4g2, Elf3, Eloa, Elovl1, Emp3, Eng, Entrep3, Ephx1, Etfb, Exoc3, Ext2, F13b, Faf1, Fah, Fat1,
Fbxw8, Ffar4, fh, Fn1, Fndc3b, Fpgs, Ftsj3, Gaa, Gabrr2, Gapdh, Gars1, Gatad1, Gc, Gbf1, Gclc, Gdap2, Gde1, Gldc, Gls2, Glud1, Gnb1l, Gnb2, Got2, Gp5, Gpr151,
Gpx1, Gpx4, Grina, Ngb, H3c13, Haao, Hadha, Hagh, Hdlbp, Hectd4, Hgd, Hnf4a, Hoga1, Hp, Hpd, Hpx, Hr, Hsd3b1, Hsp90aa1, Hsp90ab1, Hspa4, Hspa9, Huwe1, Dap, Iars1,
Ide, Idh3b, Igf2r, Il12rb2, Inpp5b, Ints3, Ints5, Ipo5, Irs1, Itgb5, Itih1, Itih2, Jtb, Kcnab2, Kcnq4, Kmo, Kng1, Krt18, Krt8, Lamtor2, Lap3, Larp1, Lcat, Ldha, Dld,
Lgals9, Lmcd1, Lonp1, Lrp1, Lrpprc, Lrrc59, Lrrn1, Lst1, Ltb, Ly6d, Man1b1, Maneal, Map3k6, Mapkapk2, Mdh1, Mdh2, Med13, Mgam, Mindy1, Mmp11, Mocs1, Mrpl28, Msrb1, Mthfd1, Myo1d,
Naprt, Nckap1, Ncoa2, Ncoa4, Ncor1, Ndufa10, Ndufs2, Nhlh2, Nipbl, Nploc4, Nrbp1, Hrg, Nsun2, Nucleolin, Ogdh, Opa1, Oxnad1, Pa2g4, Pah, Parp9, Parpbp, Pdcd11, Pecr, Pef1, Pemt,
Pgk1, Phb2, Phyh, Pigt, Plbd1, Plcd3, Plg, Plxnb2, Pnpo, Polr2a, Polr2b, Pop1, Ppa1, Ppia, Ppib, Ppp1r37, Prdx1, Prdx3, Prdx5, Prelid1, Prkcsh, Proc, Prpf8, Psmb3, Psmb6,
Psmc1, Psmd1, Psmd12, Psmd13, Psmd2, Psmd4, Psmd8, Ptprf, Puf60, Rack1, Raf1, Raly, Rasd1, Rbm46, Ripk1, Rnf10, RNF113A, Rpl10a, Rpl17, Rpl3, Rpl4, Rpl7a, Rplp0, Rpn2, Rps2,
Rps27a, Rps6, Rrp12, Sack1d, Scyl1, Sdha, Sec16a, Sec24c, Serpinc1, Serpind1, Serpinf1, Serping1, Sf3b3, Sh2d4b, Shmt2, Sidt1, Skic2, Slc38a10, Slc6a13, Slc9a5, Smg7, Smu1, Snf8, Spcs1, Spg11,
Sptan1, Sqor, Sqstm1, Sra1, Srpra, Srprb, Srrm2, Stac3, Stau1, Sult1a1, Supt16, Supt6, Sympk, Tbrg1, Tcf20, Tecr, Tex2, Tfr2, Tln1, Tmem147, Tmprss6, Tmt1b, Tnfrsf13b, Tnrc18, Tpi1,
Traip, Trim28, Ttc16, Ttr, Ttyh2, Tubb4b, Twnk, Tyro3, Uba1, Ube2m, Ube3b, Ubl4a, Ubqln1, Ubr2, Ubr4, Ubr5, Ufsp1, Uqcrc1, Uqcrc2, Uroc1, Ush2a, Vcp, Vps53, Vtn, Zbtb8b,
Zfp106, Zfr, ZNF804B, Zswim8

Down-regulated or lower (90):
- Adh7 (alcohol dehydrogenase 7 (class IV), mu or sigma polypeptide)
- Ap1s3 (adaptor-related protein complex AP-1, sigma 3)
- Arb2a (ARB2 cotranscriptional regulator A)
- Bmp2k (BMP2 inducible kinase)
- Bud23 (BUD23, rRNA methyltransferase and ribosome maturation factor)
- Cacna1e (calcium channel, voltage-dependent, R type, alpha 1E subunit)
- Cacna2d4 (calcium channel, voltage-dependent, alpha 2/delta subunit 4)
- Calb1 (calbindin 1)
- Ccl25 (C-C motif chemokine ligand 25)
- Cdc37l1 (cell division cycle 37-like 1)
- Cenpc1 (centromere protein C1)
- Cpa6 (carboxypeptidase A6)
- Ctnnd2 (catenin delta 2)
- Dcbld2 (discoidin, CUB and LCCL domain containing 2)
- Ddx17 (DEAD box helicase 17)
- Dhdh (dihydrodiol dehydrogenase)
- Dkk2 (dickkopf WNT signaling pathway inhibitor 2)
- Ferry3 (FERRY endosomal RAB5 effector complex subunit 3)
- Fgd4 (FYVE, RhoGEF and PH domain containing 4)
- Flrt1 (fibronectin leucine rich transmembrane protein 1)
- Fubp1 (far upstream element (FUSE) binding protein 1)
- Fus (fused in sarcoma)
- Gemin8 (gem nuclear organelle associated protein 8)
- Ghrl (ghrelin)
- Hnf4g (hepatocyte nuclear factor 4, gamma)
- Hnrnpr (heterogeneous nuclear ribonucleoprotein R)
- Hook3 (hook microtubule tethering protein 3)
- Ido2 (indoleamine 2,3-dioxygenase 2)
- Iglon5 (IgLON family member 5)
- Jakmip2 (janus kinase and microtubule interacting protein 2)
- Kcnc1 (potassium voltage gated channel, Shaw-related subfamily, member 1)
- Kctd14 (potassium channel tetramerisation domain containing 14)
- Klhl3 (kelch-like 3)
- Leng8 (leukocyte receptor cluster (LRC) member 8)
- Lrp8 (low density lipoprotein receptor-related protein 8, apolipoprotein e receptor)
- Luc7l2 (LUC7-like 2 (S. cerevisiae))
- Luc7l3 (LUC7-like 3 (S. cerevisiae))
- Marchf6 (membrane associated ring-CH-type finger 6)
- Mc1r (melanocortin 1 receptor)
- Mdm4 (MDM4 regulator of p53)
- Mplkip (M-phase specific PLK1 intereacting protein)
- Mterf3 (mitochondrial transcription termination factor 3)
- Mylk (myosin, light polypeptide kinase)
- Myo7a (myosin VIIA)
- Nfia (nuclear factor I/A)
- Nipal2 (NIPA-like domain containing 2)
- Nopchap1 (NOP protein chaperone 1)
- Nova1 (NOVA alternative splicing regulator 1)
- Npffr1 (neuropeptide FF receptor 1)
- Nrn1 (neuritin 1)
- Ogfrl1 (opioid growth factor receptor-like 1)
- Ogt (O-linked N-acetylglucosamine (GlcNAc) transferase (UDP-N-acetylglucosamine:polypeptide-N-acetylglucosaminyl transferase))
- Or52h1 (olfactory receptor family 52 subfamily H member 1)
- Pak2 (p21 (RAC1) activated kinase 2)
- Pbx1 (pre B cell leukemia homeobox 1)
- Pde6a (phosphodiesterase 6A, cGMP-specific, rod, alpha)
- Pecam1 (platelet/endothelial cell adhesion molecule 1)
- Phkg1 (phosphorylase kinase gamma 1)
- Pkib (protein kinase inhibitor beta, cAMP dependent, testis specific)
- Pla2r1 (phospholipase A2 receptor 1)
- Pln (phospholamban)
- Ppp1r9a (protein phosphatase 1, regulatory subunit 9A)
- Ranbp3l (RAN binding protein 3-like)
- Rbm4 (RNA binding motif protein 4)
- Rilpl2 (Rab interacting lysosomal protein-like 2)
- Rnf141 (ring finger protein 141)
- Rsrp1 (arginine/serine rich protein 1)
- Sack1c (scaffolding CK1 anchoring protein C)
- Sgpp1 (sphingosine-1-phosphate phosphatase 1)
- Slc16a4 (solute carrier family 16 (monocarboxylic acid transporters), member 4)
- Slc38a6 (solute carrier family 38, member 6)
- Slc9b2 (solute carrier family 9, subfamily B (NHA2, cation proton antiporter 2), member 2)
- Snap91 (synaptosomal-associated protein 91)
- Srsf6 (serine and arginine-rich splicing factor 6)
- Stox2 (storkhead box 2)
- Tasor (transcription activation suppressor)
- Tbata (thymus, brain and testes associated)
- Tlr1 (toll-like receptor 1)
- Tmco1 (transmembrane and coiled-coil domains 1)
- Tmem38b (transmembrane protein 38B)
- Tmem47 (transmembrane protein 47)
- Tnr (tenascin R)
- Trim67 (tripartite motif-containing 67)
- Ttc14 (tetratricopeptide repeat domain 14)
- Tug1 (taurine upregulated gene 1)
- Ube2d3 (ubiquitin-conjugating enzyme E2D 3)
- Vps37a (vacuolar protein sorting 37A)
- Xrcc3 (X-ray repair complementing 3)
- Zbtb26 (zinc finger and BTB domain containing 26)
- Zfp488 (zinc finger protein 488)

Study: GSE62843, GSE64370
